Pcr luciferase assay chip time, PMC4792568 (Table1)
Homo sapiens, Enrichr library Table Mining of CRISPR Studies

Study: PMC4792568
Set type: hits from tables of published CRISPR screens

Genes (13):
- AFP (alpha fetoprotein)
- CYP1A2 (cytochrome P450 family 1 subfamily A member 2)
- CYP2A6 (cytochrome P450 family 2 subfamily A member 6)
- CYP2B6 (cytochrome P450 family 2 subfamily B member 6)
- CYP2C9 (cytochrome P450 family 2 subfamily C member 9)
- CYP2D6 (cytochrome P450 family 2 subfamily D member 6 (gene/pseudogene))
- CYP3A4 (cytochrome P450 family 3 subfamily A member 4)
- FOXA2 (forkhead box A2)
- GAPDH (glyceraldehyde-3-phosphate dehydrogenase)
- NNMT (nicotinamide N-methyltransferase)
- UGT1A1 (UDP glucuronosyltransferase family 1 member A1)
- UGT2B15 (UDP glucuronosyltransferase family 2 member B15)
- UGT2B7 (UDP glucuronosyltransferase family 2 member B7)
